Sequence Retinal Axonal Injury GSE55228 1
Mus musculus, Enrichr library RNAseq Automatic GEO Signatures Mouse

Study: GSE55228
Set type: genes differentially expressed between conditions of a GEO RNA-seq study

Up-regulated or higher (250):
Cend1 Lactbl1 Rorb Htr1b Ahnak2 Shisal1 Lynx1 Nell2 Ak4 Bmerb1 Slc29a4 BC048546 Nrcam Mmp9 Cpne4 Cyp2u1 Tppp St8sia1 Pou4f1 Irx4 Cdk14 Slc8a3 Scn1a Gpr101 Atp1b1
Ube3a Kndc1 Slc8a1 Slc35f1 Zfhx3 Mtrnr2l7 Stac2 Pcsk2 Gucy2f Mdn1 Scn4b Runx1t1 Cacng5 Gm12895 Erich3 Igf1r Fkbp1b Cntnap1 Tln2 Pgam1 Calm3 Uchl1 Nat8l Wnk2 Ebf1
Nptx1 Psd3 Nefl Emb Limk1 Ppp2r2c Sema3e Prrt2 Ubn2 Fgf12 Or52ae9 Dpp10 Hpca Nptxr Irx6 Nf1 Trarg1 Robo2 Cacnb3 Ano3 Elk4 B3gat2 Chrna6 Kmt2d Nefh
Rab11fip4 Tenm1 Cbx6 Tspan5 Caln1 Adcy2 Stx1b Plcb1 Kif26b Kcnq2 Sptssb Mgll Ncs1 Apbb2 Scn8a Dpysl5 Ptchd4 Hba-a2 B3gat1 Tppp3 Kcnj14 Lsm7 Lrrn1 Ctxn3 Ccdc85a
Kcnc2 Reps2 Xiap Lgi3 Nlgn3 Rgs8 Zbtb20 Atrnl1 Rab3a Fgf1 Rgs4 Adam22 Irx2 Nsg2 Kif5a Hapln4 Nefm Slc16a3 Ndrg4 Gng4 Ago3 Mdga2 Creb5 RP23-402O17.1 Hk2
Tpi1 Pcdh7 Kcnc1 Ssh1 Ttll7 Lrpprc Rab9b Pvalb Pou4f2 Fndc1 Hbb-bs Pde4a Trip11 Ncam2 Grin2a Kcnd2 Palm Tubb3 Fat3 Dhcr24 Lypd6 Phf24 Clstn2 Lgi2 Vstm2l
Hipk2 Dzank1 Gabrb2 Smim17 Prlr Kcnab2 Bend6 Spock2 Fras1 Ptgfrn Cplx2 Sncg Olfm1 Wdr31 Hmgcs1 Pde4d Pclo Camk4 Unc13a Hspa12a Ankrd34c Bbx Hdc Capn5 Lpin2
Fxyd7 Gria3 Rimkla Myo1b Gm12896 Scn2b Tuba4a Cdh4 Tnrc18 Rph3a Mical3 Acot7 Cacnb4 Map1a Tubb2a Kifap3 Atp6v1g2 Gabbr2 Rbpms Necab2 Cplx1 Kcnip4 Tmem163 Grin2d Ndst4
Mab21l2 Cnnm1 Slc12a5 Chrnb3 Cdr1 Vsnl1 Rhobtb2 Ina Rasgrp2 Sult4a1 Pou6f2 Adora1 Fzd3 Kcnj5 Tenm3 Trpc1 Dpysl2 Nab1 Pcdh10 Gvin1 Calb2 Tubb4a Tcp11l1 A930033H14Rik Snap25
Rfx7 D430041D05Rik Kcna2 Rbpms2 Grin2b Snrpn Syt2 Emc10 Gprc5b Elovl6 Clec2l Scrt1 Nrgn Mapk10 Esrrb Jph4 Elavl2 Mfsd6 Fbxl18 Trim67 Sgpp2 Vamp1 Pcdh8 Rc3h1 Panx2

Down-regulated or lower (250):
Cdc7, Acd, mt-Co2, Lonp1, Cryaa, Eif3c, Yipf3, Mthfd2, Angptl6, Gulp1, Jun, Camk1, Btg2, Azin2, Ptprn, Flrt3, Nrm, Trib3, Serpinf1, Gadd45a, Gars1, Tmc1, Gpnmb, Toe1, Hmgn2-ps,
Slc7a1, Slc7a3, Lyar, Avil, Zcchc12, Cars1, Arc, Gckr, Gpr26, Fgf2, Slc3a2, Sparc, Gm10182, Jup, Sag, Clcn3, Syt13, Cldn15, Eif2s2, Ndufaf3, Cyp4f16, Pmm1, Slc38a2, Mknk1, Flcn, Dnajb6-ps,
Cmc4, Trim66, Naprt, Srp54b, Fxyd1, Gm29427, Bbc3, Stmn4, Aldh3a2, Cdan1, Slc7a5, Mmp12, Ifrd1, Nat10, Stx5a, Mrpl24, Arl6, Zbtb17, Rab15, Cela1, Rnh1, Plekho1, Krt18, Arhgef2, Ddit3,
Lars1, Arid5a, Gm20458, Gal, Zbtb48, Gap43, Tnfrsf12a, Slc1a4, Tac1, Col5a3, Cyp4v3, Sars1, Sox11, Arhgef3, Ctnnal1, Kdm4c, Cd2bp2, Crybb2, Dok5, Lonrf1, Stat3, Crym, Lix1, Atp6-ps, Rpl5,
Syt4, Tnik, Stk40, Camk2g, Lgals3, Nr2e3, Aars1, Kcnv2, Prnp, Naa10, Hmgn1, Vgf, Rasgef1a, Glmn, B3galnt2, Zfand5, Tbc1d20, Tmem26, Acadm, Ring1, Ecel1, Wsb1, Fndc4, Gm20605, Ppfibp1,
Phgdh, Klf6, Hspb8, Stbd1, Atp8b2, Hspa9, Slc6a8, Egr1, Hmox1, Xpot, C1qa, Shmt2, Hnrnpf, Shc2, Sqstm1, Ggnbp1, Bin3, Tcf7, Rhoq, Psmc4, Pde6b, H2-K1, Asns, Zfp59, Herpud1,
Snph, Crh, Sprr1a, Rsrp1, Atosb, Csrnp1, Mpp7, Cdsn, Sesn2, Plat, Adgrg2, Cox6a2, H3f3b, Cryba1, Timm44, Oser1, Rcan1, Mrpl9, Cdkn1a, Stk32a, Tars1, Gm10297, Tnfsf12, Adcyap1, Tbc1d10a,
Scg2, Gm3558, Clu, Psat1, Cd63, Gtf2f1, Atf3, Ddias, Prss12, Trim45, Rab24, Atf4, Yars1, Zfp35, Ypel4, Hax1, Hexb, Nadk2, Atf5, Sh2d3c, Nars1, Chac1, Gm14494, Bcl2l11, Leprotl1,
Srxn1, Prmt2, Prss56, Clic1, Gm7334, Rdh8, Ctsl, Gm13889, Aldh18a1, Rchy1, Adm2, Smpd2, Sgk1, Niban1, Suv39h2, Zyx, Tes, Hmgn2, Pnrc2, Lpcat1, Rab39b, Slc17a6, Cd9, Eif4b, C1qb,
Mab21l1, Tmem43, C1qc, Cabp4, Clic4, Ctss, Zfp641, Gm10146, Bhlhe40, Supt5, Rpl12, Tnfsfm13, Trhr2, Ckmt1, Dusp1, BC027072, Zfas1, Fam107b, Pde6c, Spp1, Coxfa4l3, Hrk, Sprr2g, Eea1
